Liver RNA M3 Module (Brown) PMID26900923
Homo sapiens, Enrichr library HDSigDB Human 2021

Study: PMID:26900923
Set type: gene signatures collected for Huntington's disease research
Resource: https://www.hdinhd.org/

Genes (85):
ABHD3, ACOX3, ACSF2, ACSM2A, ACSM2B, ADTRP, AHCYL2, ANTXR2, ATG12, ATG4A, BSCL2, C4A, C4B, C4B_2, CAPN8, CD81, CES2, CES3, CIB2, CLPB, CMAHP, CRYGN, CYP2A13, CYP2A6, CYP2A7,
CYP2C18, CYP2C19, CYP2C9, CYP2D6, CYP2D7, CYP2F1, CYP2F2P, CYP4V2, CYP7B1, DCT, DIO1, FAM149B1, GABRB3, GINM1, GJB2, GLUD1, GLUD2, GPX1, IL13RA2, KIAA1549, LAMP1, LDHD, LIFR, LMF1, MAPKAP1,
MEG8, MOXD1, NETO2, NLK, NUDT7, PEPD, PIGK, POLB, RAB5C, RARRES1, RCAN2, RFK, RHBG, RPE, RPEL1, SDR9C7, SELENBP1, SLC22A1, SLC22A7, SLC25A17, STRADB, TAX1BP1, TRHDE, UGT2B10, UGT2B11,
UGT2B15, UGT2B17, UGT2B28, UGT2B4, UGT2B7, UGT3A1, UGT3A2, USP4, VAPB, WIPI2
